# GSPT1

Organism: Homo sapiens
Source: Enrichr library LINCS L1000 CRISPR KO Consensus Sigs
Set type: genes differentially expressed after knockdown, knockout, mutation or overexpression of the named gene
Resource: https://maayanlab.cloud/sigcom-lincs/#/Download

Up-regulated or higher (244):
ACTB, ADA2, ADCY1, ADCY9, ADGRG6, ADIRF, ADM, AHSP, ALDH8A1, AMOTL2, ANGPTL2, ANO1, APLP2, AQP1, ARMCX1, ASCL1, ASNS, ASPA, ASS1, ATP10B, ATP1A2, AZU1, BEX1, BGN, BHMT,
BMP2, BMP4, BRINP1, BSDC1, CA2, CALCA, CALML3, CASP2, CD36, CD93, CDKN1A, CEACAM5, CEBPB, CEMIP, CFD, CHAC1, CHFR, CHGB, CHST15, CIT, CKM, CMAS, CNOT7, COL2A1, COL3A1,
CPB1, CPE, CPS1, CRABP1, CRABP2, CREB3L2, CRISPLD2, CRYAB, CST6, CTH, CTSG, CTSZ, CX3CR1, CXCL12, CXCL14, CYB5R2, CYBA, CYP26A1, CYP26B1, CYP27B1, DDX21, DDX3Y, DNAJA3, DNAJB14, DNAJC12,
DYNC1LI2, ECHDC3, EEF1A2, EFHD1, EFR3A, EIF1AY, EIF5A, ELANE, ENTPD4, EPB41L3, EREG, FABP4, FAXDC2, FBLN2, FLG, FOXJ3, FRZB, FSTL1, G0S2, GAL, GATAD2A, GLYAT, HAL, HBD, HELLS,
HERPUD1, HMBOX1, HOXD1, HSD17B2, HSPA13, HSPA1A, IFI6, IFIT3, IFIT5, IFITM1, IGF1R, IGFBP6, IMPA2, INSR, IRX5, ISL1, KBTBD11, KCNS3, KCTD9, KDM5D, KLF2, KLK10, KLK11, KLK12, KPNA6,
KRAS, KRT1, KRT14, KRT23, LRP2, LRP8, LSM5, LY6E, MALL, MAP7, MAPRE2, MED13, MFAP3L, MKNK2, MPO, MSL2, MSN, MT1E, MXD1, MXRA5, MYH14, MYL1, MYL2, MYO1B, NCOA3,
NDN, NFASC, NFATC1, NFE2L1, NNMT, NPY1R, NTRK2, OAT, OGT, OLFM1, OLFML2A, PABPC4, PCSK1, PDGFD, PDZK1, PDZK1IP1, PELI1, PHACTR2, PHGDH, PPP2R3A, PPP4R3A, PRDX2, PRTN3, PSAT1, PTPRE,
PXDN, RAB21, RAB8A, RABGGTB, RAP1GAP2, RAP2A, RAPGEF2, RAPGEF5, RASA4, RBM26, RCAN1, RET, RFC5, RGS5, RHOBTB3, RIDA, RIOK3, RNF10, RNF11, RNF128, RPS4Y1, RSAD2, RTN4, SARAF, SERPINB2,
SERPINB4, SERPINB5, SGK1, SIK1, SIRPA, SIRT3, SLC17A3, SLC27A2, SLC30A1, SLC39A14, SLC47A1, SLC75A1, SLC7A5, SPIN1, SRC, STC2, STEAP3, SUPV3L1, TBL1XR1, TCTA, TENT5A, TFF3, TFPI2, TLE4, TLK2,
TMCC2, TMEM176A, TMEM176B, TNFAIP6, TNFRSF10B, TRIM22, TSPYL5, TTC39A, TXLNA, USP9Y, VAT1, VCAM1, WDTC1, XPO7, XPOT, ZCCHC8, ZFAND5, ZNF160, ZNF264

Down-regulated or lower (245):
ARPC5, MAGEA3, TCAF1, AKR1C3, S100P, MAGEA10, EFHC1, CMC2, FXYD3, SLC12A2, ELOVL5, MAGEA12, CLGN, TMSB15A, CCNB1, CD48, MUC16, SNRPB, TNFSF10, CP, ASAP2, POLR2H, ZEB1, AKAP12, MAL,
PEX2, PEG10, MRPL40, TMEM231, ACTL6A, HOXB7, TNFRSF12A, TUBA1A, FIS1, CFI, ELOVL2, CTSC, NPC2, BCAT1, CDC45, AUTS2, NEDD9, STXBP6, TFRC, GPM6B, EMP3, CETN2, CHI3L1, C5AR1, MNAT1,
HOPX, ACSF2, LIMA1, BCAP29, CD14, MPPED2, CYBRD1, ABCG2, CYP4B1, GABRE, AFP, ACSL3, PTTG1, ECI2, MAGEA6, PEPD, PDGFRA, HP, KCTD12, HILPDA, RHOC, TJP2, MAGEC2, MRPL48, TKTL1,
SFTPD, MKNK1, PLCB1, PALLD, HOXB6, KLHL22, CSRP2, TCEAL9, PLOD2, MRTFB, C1QTNF3, KMO, MEIS2, CES1, PLTP, SDF2L1, TIMM22, FAM162A, PITPNM1, MLF1, MDK, DRC9, PSMD3, COG5, F2R,
COLEC12, MICA, CD9, FGGY, ITGAE, APOC2, PIR, CALD1, SLC1A1, TPM4, LRBA, GPM6A, FOXG1, SMC1A, SCML1, CAMK2N1, TRAF4, FAM107A, CD86, KRT7, IFT88, CD52, RAB9A, JPT2, ATXN1,
TRAPPC3, LMO4, KRT18, ARL6IP5, PGAP3, CIB1, KYNU, SEC13, AQP4, WFDC2, AGR2, UCHL1, UFD1, SETMAR, SNAP29, FBN1, TAGLN2, S100A9, SSBP2, ARPC1B, DMBT1, PLEKHO1, EFEMP1, PLBD1, FABP6,
ANXA3, C3, FCGR2A, IGF2BP3, IQGAP2, SSX1, CD320, MS4A6A, COMMD3, DMD, GPC3, CNR1, COMMD10, NCALD, NDP, SPA17, ATG5, STEAP1, ENO2, GSTA4, TSPAN8, SLC25A16, F2RL1, HLA-DMB, SOBP,
NXT1, SEMA3C, RIN2, SERPINB6, GLIPR1, PLA2G2A, TCIM, CD59, ACP6, TMC5, BCL2A1, LTF, COL7A1, ITPR1, LYPD1, ROBO1, TSPAN6, PDCD6, CYP1A1, COMT, GPRC5A, MMP7, SLPI, AMDHD2, MMD,
MGAT4A, MOXD1, IFI16, QRSL1, EVI2A, ENC1, PCNA, NRN1, SMYD2, PI4KA, NCF4, SPON1, BAG2, WLS, MECOM, CCT4, GSDME, PON2, IGFBP2, ADK, SLC5A6, ADH5, CAMP, BCHE, IDI1,
NQO1, EFHC2, TGM2, VSIG4, RHOA, PRAME, PAICS, DHRS2, MAGEA1, TNC, APMAP, STAT5B, CHN1, POLR2G, GRB7, ADAMTS1, RAMP1, ATP6V1D, S100A8, PLS1
